Set: MCF7 JQ1 10NM 24H
Species: Homo sapiens
Database: Enrichr library Sciplex Drug Perturbation Signatures 2025
Set type: genes differentially expressed after treatment with a drug or compound
Resource: https://jaspar.elixir.no/

Up-regulated or higher (497):
MBOAT7 R3HDM1 GEN1 MBOAT1 PRIM2 POLR2A MFN1 TEX14 DAGLB OSGIN2 FRYL KDM5B VTI1A PCNX2 PTPN1 CALM1 R3HCC1L THSD4 MAP3K3 PITRM1 TUBB4B BTN3A3 ITPKC ERN1 NUDT19
SESN1 FBXL5 P4HA1 TTLL10 CUL3 ELP4 SMYD3 LMBR1 LRPAP1 TUBD1 HADHA LOC112694756 RMDN3 ABCC5 UBR3 HIF1A ANKRD26 COX6A1 USP6NL RMND1 SORT1 ANKRD46 CHPF ADARB1 MSH3
PPP1CB PARD6B CDK13 PRRC2C AP4E1 CYTH3 XBP1 CNNM2 SMAD3 MARK3 MACROD2 CSE1L STRBP HNRNPR YWHAZ ATP5MJ PROSER2 RARS1 KNL1 MRPL37 ATP6V1A DCDC2 LRBA PSMA3 CELF1
SLMAP KATNA1 MLXIP GIT2 ENSA ZBTB10 TANC2 SLC25A2 DPYD NQO1 PTTG1IP TMEM131 LRP1B XPO4 DGKH ESR1 P4HB NFAT5 PSME4 OGDH MIDEAS NAA16 RPL39 FGFR1 TRAPPC9
DENND2C EPHA4 NT5DC1 GSK3B STC2 CLTCL1 UIMC1 SEC24A PREX1 NT5C3A SPTBN1 ST3GAL1 SLC38A9 WDR45 SPTAN1 RPS6KA5 VCL SF3B3 FBXL18 MCCC2 SUGP2 THBS1 HNRNPF KLHDC10 PDCD4
NOP58 CHLSN TSLIG1 RAD51C IDI1 PPP6R3 SRSF10 CGN SLC29A2 PIGU RHOBTB3 SKI TAF2 COL4A6 HSPA9 TXNDC12 DDX42 SEPTIN7 PLD3 SF3B2 H3-3B BSG APLP2 PLXND1 DLG5
RALGAPA1 PRKAR1B CHRNA5 SLC9A1 OGT EPB41L5 LARP4B BCAP31 NUP160 CENPK NAA25 ZNF236 TRIM24 NR1D2 IQGAP1 KDM3B PIK3CB PPP1R12A TBC1D16 HM13 TRIM37 SACK1B HOMER1 GATAD2B ETFA
PPM1D RPS17 UBE2E3 CLPTM1 C2CD3 SLC44A2 TMEM64 AMBRA1 PPP1R10 RASEF GPAA1 PEAK1 CSNK1A1 SSH2 PTGES2 WASHC4 RHEB GOLPH3 SLC2A13 PDE8A HSDL2 ACTR3B PPP1R13B AAK1 ZNF124
ARFGEF2 TMEM41B CLOCK CRY2 FBXO42 HIPK1 PXMP2 SNX5 PARP4 GTF2A1 CERS6 MYO9A OSBPL9 CNNM4 PTP4A2 DHX9 CNPY2 NFKB1 HELLS PHPT1 TPI1 SARS2 POC5 TTC1 PITPNC1
TAF7 SSR4 CEP350 CCT4 B3GALNT2 TRIM33 KRT18 COL18A1 MPHOSPH9 TET3 PHTF2 RIOK3 FBXO34 VPS45 BICRAL RBBP5 OSTM1 CTNND2 FMNL2 CSPP1 SAMD8 UGDH DHTKD1 PRKCA PWWP2A
MSI2 CDC42SE1 TRAFD1 RPS21 PCBP3 PSMB5 GPHRA FRS2 KRT8 SLC25A25 TRAM1 VMP1 RPS6KB1 CHST12 UACA SNX14 B4GALT1 TRIO ATG4B ZHX3 TAF15 EPHX1 STK24 BRCA2 SGMS1
TANC1 CNOT10 SCARB1 GREB1L CHKA TASP1 RBM6 GAREM1 PRKCSH ELAPOR1 H2AX USP32 CORO1B TMTC2 PNPLA8 ZNF518A SPG7 LDLRAD4 H1-10 NVL DLGAP3 TBC1D8 PHC3 GINS1 CTBP2
POLA2 FERMT2 ATXN1 QKI SLC12A2 DGKE KANSL1 DNAJC1 ATAD2B STRN3 PAPSS1 ZNF609 NR6A1 CA4 GGPS1 SINHCAF CS MACF1 DNAJB6 EPB41L2 BRIP1 APPBP2 KPNA6 SRPK1 SLC30A9
RUBCN TASOR2 RBMX SUPT6H GLMN FAM120A NT5C2 BCL2 DSTN ZBTB35 ZSWIM6 CEP128 SETD1B TMED10 HELZ AP3D1 KAT6A TSHZ2 PKM AQR DNM1L ELP2 MED12L PTPN2 NCAPG2
FAF2 IGF1R FAF1 SLC25A16 UBL4A WDR45B EP400 MAD1L1 PBRM1 SYT2 INTS1 LTAP1 RPLP1 CENPP TMEM178B AKAP13 TM7SF2 CDK7 UBE2B NPNT VPS72 CREB1 SIKE1 TOP1 GIGYF2
ZNF251 PPP6R2 KIAA0319L SFXN2 RBM4 CLASP2 HOOK2 SESN2 RBPMS METTL9 FAM13B ACSL3 CISD2 CDYL2 ZDHHC20 ODF2 LARGE1 TPD52L1 STK17A RALGPS1 TEX2 ARID2 ZZZ3 HS6ST3 AP3B1
TNRC18 SRPK2 ABL2 KIAA1958 GAPDH APBB2 MTCH2 MICU2 GPRC5A SKA2 CNOT4 METTL2A RDX ATP1B3 EML4 TFAP2C MYH9 ACIN1 ABL1 FAM222B PIP5K1A AGR2 EXOC6 H2AZ2 RAD23B
NCOA3 AK1 DCPH1 DPM1 USP34 YWHAQ EFR3A BCAS4 NAV1 EIF3B MYOF HECTD4 UBAP2 ECE1 GRINA TMEM87A AZIN1 CASD1 ITPK1 KLHL22 MED27 UBE2D2 RBBP4 GPC6 RAB1A
OLA1 CDK17 CMSS1 MFSD12 STX12 PDS5B ANKS1A FAM107B ABHD18 DMXL1 SCFD1 LSM14A CPSF1 ZNF367 FUT8 ATG7 SDCCAG8 SSBP1 LMX1B CEMIP2 ELOVL5 BCL7A SQLE WAC RAP1GDS1
RALGAPB PSMD4 HERC4 AOPEP ZDHHC12 MTMR6 DIAPH1 SLC25A5 TMEM150C UBE4A LRCH3 CYP20A1 PTPN13 RAP1A GABPB1 ALG8 PTPN12 CLIC4 PMM2 ANKRD28 CEPT1 TOP6BL

Down-regulated or lower (500):
CDV3, ASAP2, RPL8, RPL5, TAPBP, XPO1, ZNF703, MEIS2, CA12, ATXN7L3B, AMZ1, NRP1, KDM2A, HDAC4, RNF13, LGALS3BP, SLC25A12, PHF14, SMIM44, ZFHX3, TSC22D1, DTNB, PSMA7, SYCP2, PPP1R14B,
ADGRV1, RBM26, GPATCH2L, DIAPH2, LAMC1, SLCO3A1, PLXDC2, RPL13A, CHD6, CDKAL1, CHD8, HSPB1, DLG1, ADNP, RPLP0, MTCL2, KIF16B, SNX6, RPL35A, KAZN, DNASE1, RPL35, THOC7, TGOLN2, ABAT,
VAV3, REV3L, AURKAIP1, FBP1, S100A11, IGSF1, SLC24A3, SOX4, LYPD6B, IARS1, PRICKLE2, HECTD1, PHACTR2, UBXN4, CHST15, IFI6, CBFA2T3, SLC38A1, BICDL1, SERPINA2, CCND1, SENP6, ATP6V1H, SF3B1, ABR,
HEATR6, MRPS25, GCC2, GNGT1, TPR, SERPINA3, SLC6A14, LYPD3, GSE1, CTPS2, PAN3, PEBP1, GNAS, GALNTL6, FTH1, LCLAT1, HS3ST3A1, LARP1, TMEM160, ROCK1, FHIT, RPS6, ASAP1, RASGRP1, MB21D2,
SHANK2, GOLGA4, RPL30, RPS3, MED13L, STARD13, ITGA2, RPL6, KCNK1, CRPPA, FOXO3, PPCDC, ARPC2, CHD3, PATJ, ATP9A, TAF1, NEBL, RPL7A, WWC1, NR2F2, IRS1, IMMP2L, NUCKS1, ERBB4,
LPP, ABCA12, MUC16, MKLN1, TUBB, CUX1, PPP2R5C, BRD3, TAOK1, PARP14, DIDO1, TRIM56, FKBP15, FBXL17, HACD2, MACO1, DYNC1H1, KYNU, RUSC2, PTRH2, CYP1B1, MARCHF1, ELOB, RRBP1, SETD5,
DLC1, PKN2, RPL29, FOXO1, EARS2, HUWE1, AGO2, LTBP1, KLF7, NR3C1, ZNRF1, TAOK3, EMP2, RNGTT, DNAJC22, TCEAL4, S100A10, ELOVL6, ATXN7L1, RBM47, SMURF2, USP3, TMCC1, FZR1, SGCG,
RPL23A, SEPHS2, FGF12, DDOST, TLN1, RPL31, RNF213, MRPL13, RPS11, IFI27, DAAM1, CD81, PRR11, SMURF1, FGGY, SLX4IP, NCKAP5, THOC2, GTF2IRD1, MYO6, EIF2AK2, KMT5B, IGFBP5, ITGB4, MYO1E,
ARHGAP10, ATRX, SCUBE2, FMN1, CCNT1, AKAP9, PARN, TLK1, XIAP, CLSTN1, SUCLG2, HEXA, RAB31, ADCY1, TET2, SIDT1, MRPS34, HNRNPU, PTPRF, RNF103-CHMP3, NACA, PRLR, SMIM14, SVIL, SCAI,
DDX17, RERE, STXBP5, MAML3, ASXL2, CENPB, CDK5RAP2, NDUFAF6, IQANK1, CACNG4, RPL11, PTPRG, GATA3, ISG20L2, KRT19, PHB2, INO80, CPA6, SLC4A10, LMNA, VPS35, ORAI2, TENM3, DIAPH3, MMAB,
HNRNPK, NRIP1, SH3BP5, PUM1, BOD1L1, EIF3H, MYO5C, CCSER1, TANK, BCAS1, GOLGB1, TTL, PBX1, RIPOR3, TMSB10, VEGFB, GAN, PLXNA4, RPS4X, NCAM2, CWF19L1, RPS24, MPP2, TMPRSS4, FANCA,
TMEM164, CASK, BAZ2B, EEA1, RPS7, MAZ, ATP5MF, TAX1BP1, HECW2, RERG, ANKS1B, SPINT1, SETD2, QSER1, UBC, FCHSD2, VIRMA, MAP3K20, RPL15, SEMA3C, SYNE2, COBLL1, GFRA1, TFF1, OPA3,
PLCB1, LARS1, RAB29, EPHB4, CDK6, PCDH7, SLC7A2, HSPA8, ZRANB3, ACTG1, GRB2, JARID2, PPP4R3A, ARB2A, NHS, BRD4, SLC25A21, RACK1, ATP2C2, CAMTA1, NECAB1, SMARCD2, LDLR, GNA14, ATRNL1,
MALRD1, RPS8, NIPAL2, GLRA3, MMP16, MACROH2A1, CYB561, PCED1B, CADPS2, MDM2, NFIB, USP14, CPT1A, HMCN1, SUMF1, MGAT4A, BTBD9, DDX6, NCOA2, CHD4, RREB1, CDK19, SPTBN2, ATP2A2, RPS2,
NAALADL2, GPR107, TBC1D9, SIPA1L1, DSG2, RTN4, ATP5F1E, AGR3, DSCAM, SNW1, HNRNPUL1, FDPS, GBE1, RAD51B, CRACDL, RPL18A, FLNA, RAD21, SFPQ, CLTC, VAV2, BPTF, MAP3K11, POLR1A, WWOX,
PRRC2B, SYT1, OGA, EMSY, PTMA, CKAP4, RBL2, POTEF, AGPAT3, KIF3B, DCAF10, APOD, MACC1, VTA1, HIP1, TMBIM6, BMP7, UBL3, EHMT1, RPL14, DNMT3A, LRRFIP1, PMP22, RFX7, GALC,
SULT2B1, PTPRK, NUMA1, CHURC1, GOLGA2, BTRC, ARHGEF10L, UTRN, RPL32, NCS1, SDK1, POU2F1, NRCAM, ATP2B1, PARD3, ITPRID2, DUSP16, NHSL1, HDGF, ARFGEF1, LRP10, WIPF1, ADAR, SLC44A1, THRB,
SYTL2, RPS16, NPAS3, SYNGR2, HSP90AA1, AGAP1, UBTF, FTO, RBMS1, FRMD5, PDXK, WASF2, TCOF1, RPL10A, S100A14, TOB1, RABL6, ZMYND8, TRIP11, ATP8A2, SIN3A, ATP6V1G1, CELSR2, RPS18, INPP4B,
RPL3, ERBB3, NOS1AP, SMC4, CHD9, RPL18, RPL4, PTPN11, GUK1, TUG1, NEK6, PTBP2, JUP, PHF3, GALNT6, PLEC, CDH18, SYPL1, SCAPER, SREBF1, NALF1, SULF2, TRPS1, IFITM3, TULP4,
SLC6A4, KMT2C, COX6C, JMJD1C, EIF4G2, MYH14, SON, RORA, DSPP, PIAS1, ANKIB1, MBD5, MAST4, CCNI, CUEDC1, MAGI3, KMT2A, PRKCI, ZBTB7A, CNKSR3, SUPT16H, TPT1, MRTFB, LRMDA, RPL19
